CRCGN017_MCF10A.WT.HP_24H:N14
Homo sapiens, Harmonizome dataset Carcinogenome Chemical Perturbation Carcinogenicity Signatures

phenacetin 32.81 um perturbation at 24 h in MCF10A.WT.HP (Carcinogenome)

Set type: small molecule perturbation
Association: gene-small molecule perturbation associations by differential expression of gene following small molecule perturbation
Measurement: gene expression by L1000 assay

Increased expression (44):
- WIF1 (Wnt inhibitory factor 1)
- PPP1R13B (protein phosphatase 1 regulatory subunit 13B)
- UGDH (UDP-glucose 6-dehydrogenase)
- PTGS2 (prostaglandin-endoperoxide synthase 2)
- USP6NL (USP6 N-terminal like)
- KCTD5 (potassium channel tetramerization domain containing 5)
- ADRB2 (adrenoceptor beta 2)
- TIAM1 (TIAM Rac1 associated GEF 1)
- GHR (growth hormone receptor)
- RPL39L (ribosomal protein L39 like)
- E2F2 (E2F transcription factor 2)
- DENND2D (DENN domain containing 2D)
- MEOX1 (mesenchyme homeobox 1)
- TBPL1 (TATA-box binding protein like 1)
- KDM3B (lysine demethylase 3B)
- RAB5B (RAB5B, member RAS oncogene family)
- RAPGEFL1 (Rap guanine nucleotide exchange factor like 1)
- OBP2B (odorant binding protein 2B)
- GUCY1B1 (guanylate cyclase 1 soluble subunit beta 1)
- NELL1 (neural EGFL like 1)
- SACM1L (SAC1 like phosphatidylinositide phosphatase)
- TMEM260 (transmembrane protein 260)
- AGL (amylo-alpha-1,6-glucosidase and 4-alpha-glucanotransferase)
- DNAJB14 (DnaJ heat shock protein family (Hsp40) member B14)
- MATN2 (matrilin 2)
- RPAP2 (RNA polymerase II associated protein 2)
- MYLIP (myosin regulatory light chain interacting protein)
- LYRM1 (LYR motif containing 1)
- GTF2H3 (general transcription factor IIH subunit 3)
- SSBP2 (single stranded DNA binding protein 2)
- RNF170 (ring finger protein 170)
- ZNF124 (zinc finger protein 124)
- MPC2 (mitochondrial pyruvate carrier 2)
- TNRC6B (trinucleotide repeat containing adaptor 6B)
- SUMO4 (small ubiquitin like modifier 4)
- ZNF84 (zinc finger protein 84)
- CCNA1 (cyclin A1)
- ODR4 (odr-4 GPCR localization factor homolog)
- REV1 (REV1 DNA directed polymerase)
- TIMM17B (translocase of inner mitochondrial membrane 17B)
- SYCP2 (synaptonemal complex protein 2)
- TUSC3 (tumor suppressor candidate 3)
- ZNF587 (zinc finger protein 587)
- NDUFS1 (NADH:ubiquinone oxidoreductase core subunit S1)

Decreased expression (131):
- PUF60 (poly(U) binding splicing factor 60)
- MT2A (metallothionein 2A)
- KRT14 (keratin 14)
- PLOD3 (procollagen-lysine,2-oxoglutarate 5-dioxygenase 3)
- TUBA4A (tubulin alpha 4a)
- CCT5 (chaperonin containing TCP1 subunit 5)
- AKT1 (AKT serine/threonine kinase 1)
- UFM1 (ubiquitin fold modifier 1)
- MSN (moesin)
- ETFB (electron transfer flavoprotein subunit beta)
- TRAPPC3 (trafficking protein particle complex subunit 3)
- FPGS (folylpolyglutamate synthase)
- GFUS (GDP-L-fucose synthase)
- CTNND1 (catenin delta 1)
- NT5DC2 (5'-nucleotidase domain containing 2)
- EXOSC4 (exosome component 4)
- ABCF3 (ATP binding cassette subfamily F member 3)
- SCRIB (scribble planar cell polarity protein)
- PTDSS2 (phosphatidylserine synthase 2)
- MGAT4B (alpha-1,3-mannosyl-glycoprotein 4-beta-N-acetylglucosaminyltransferase B)
- PNKP (polynucleotide kinase 3'-phosphatase)
- COG4 (component of oligomeric golgi complex 4)
- CNN2 (calponin 2)
- GPAA1 (glycosylphosphatidylinositol anchor attachment 1)
- PLK1 (polo like kinase 1)
- DGAT1 (diacylglycerol O-acyltransferase 1)
- RPS6KA1 (ribosomal protein S6 kinase A1)
- SHC1 (SHC adaptor protein 1)
- ILK (integrin linked kinase)
- CSK (C-terminal Src kinase)
- CLTB (clathrin light chain B)
- BOP1 (BOP1 ribosomal biogenesis factor)
- NUDC (nuclear distribution C, dynein complex regulator)
- SLC52A2 (solute carrier family 52 member 2)
- RIC8A (RIC8 guanine nucleotide exchange factor A)
- AMDHD2 (amidohydrolase domain containing 2)
- CLASRP (CLK4 associating serine/arginine rich protein)
- MT1X (metallothionein 1X)
- CARMIL1 (capping protein regulator and myosin 1 linker 1)
- TWF2 (twinfilin actin binding protein 2)
- SEC61A1 (SEC61 translocon subunit alpha 1)
- CPSF1 (cleavage and polyadenylation specific factor 1)
- CD81 (CD81 molecule)
- AURKB (aurora kinase B)
- TRAP1 (TNF receptor associated protein 1)
- SORBS3 (sorbin and SH3 domain containing 3)
- PFN1 (profilin 1)
- CDC20 (cell division cycle 20)
- MVP (major vault protein)
- GSDMD (gasdermin D)
- HSF1 (heat shock transcription factor 1)
- MAP7D1 (MAP7 domain containing 1)
- MTA1 (metastasis associated 1)
- MAPKAPK3 (MAPK activated protein kinase 3)
- SLC17A9 (solute carrier family 17 member 9)
- DDIT4 (DNA damage inducible transcript 4)
- CHPF2 (chondroitin polymerizing factor 2)
- VPS37B (VPS37B subunit of ESCRT-I)
- RAD51C (RAD51 paralog C)
- SMARCB1 (SWI/SNF related BAF chromatin remodeling complex subunit B1)
- TSSC4 (tumor suppressing subtransferable candidate 4)
- BSG (basigin (Ok blood group))
- RNF126 (ring finger protein 126)
- ZYX (zyxin)
- ANXA2 (annexin A2)
- SLC35C1 (solute carrier family 35 member C1)
- TOLLIP (toll interacting protein)
- ENG (endoglin)
- PSMD2 (proteasome 26S subunit ubiquitin receptor, non-ATPase 2)
- HGH1 (HGH1 cochaperone)
- PAFAH1B3 (platelet activating factor acetylhydrolase 1b catalytic subunit 3)
- MYDGF (myeloid derived growth factor)
- ACTN1 (actinin alpha 1)
- RHOF (ras homolog family member F, filopodia associated)
- CCNP (cyclin P)
- MRPS2 (mitochondrial ribosomal protein S2)
- ERCC2 (ERCC excision repair 2, TFIIH core complex helicase subunit)
- PRPF19 (pre-mRNA processing factor 19)
- PSMD13 (proteasome 26S subunit, non-ATPase 13)
- IFRD2 (interferon related developmental regulator 2)
- DDX19B (DEAD-box helicase 19B)
- HSPB1 (heat shock protein family B (small) member 1)
- STX1A (syntaxin 1A)
- SBNO2 (strawberry notch homolog 2)
- POLR2I (RNA polymerase II subunit I)
- NAA10 (N-alpha-acetyltransferase 10, NatA catalytic subunit)
- TKT (transketolase)
- NAXD (NAD(P)HX dehydratase)
- PNPLA6 (patatin like domain 6, lysophospholipase)
- RBM42 (RNA binding motif protein 42)
- TIMM44 (translocase of inner mitochondrial membrane 44)
- ARL6IP4 (ARF like GTPase 6 interacting protein 4)
- RPL8 (ribosomal protein L8)
- ACOD1 (aconitate decarboxylase 1)
- WDR1 (WD repeat domain 1)
- TNIP1 (TNFAIP3 interacting protein 1)
- STK25 (serine/threonine kinase 25)
- GRINA (glutamate ionotropic receptor NMDA type subunit associated protein 1)
- PTBP1 (polypyrimidine tract binding protein 1)
- PLEC (plectin)
- IER3 (immediate early response 3)
- ZC3H3 (zinc finger CCCH-type containing 3)
- LOC102724594 (U2 small nuclear RNA auxiliary factor 1 like 5)
- TFDP1 (transcription factor Dp-1)
- CCDC68 (coiled-coil domain containing 68)
- SLC35F6 (solute carrier family 35 member F6)
- RUVBL1 (RuvB like AAA ATPase 1)
- NPLOC4 (NPL4 homolog, ubiquitin recognition factor)
- ARFIP2 (ARF interacting protein 2)
- PLSCR4 (phospholipid scramblase 4)
- HRAS (HRas proto-oncogene, GTPase)
- NPDC1 (neural proliferation, differentiation and control 1)
- LOC112694756 (uncharaterized LOC112694756)
- CDT1 (chromatin licensing and DNA replication factor 1)
- ITGBL1 (integrin subunit beta like 1)
- PHC2 (polyhomeotic homolog 2)
- THOP1 (thimet oligopeptidase 1)
- UNC13D (unc-13 homolog D)
- SHC2 (SHC adaptor protein 2)
- RANGAP1 (Ran GTPase activating protein 1)
- MCOLN1 (mucolipin TRP cation channel 1)
- DAPK3 (death associated protein kinase 3)
- WRAP53 (WD repeat containing antisense to TP53)
- AGBL5 (AGBL carboxypeptidase 5)
- MAD1L1 (mitotic arrest deficient 1 like 1)
- FLNA (filamin A)
- FOSL1 (FOS like 1, AP-1 transcription factor subunit)
- NSMF (NMDA receptor synaptonuclear signaling and neuronal migration factor)
- MECR (mitochondrial trans-2-enoyl-CoA reductase)
- SSRP1 (structure specific recognition protein 1)
- CLIP2 (CAP-Gly domain containing linker protein 2)
